Organism: Homo sapiens
Source: Enrichr library RNAseq Automatic GEO Signatures Human
Set type: genes differentially expressed between conditions of a GEO RNA-seq study

Up-regulated or higher (250):
ABTB3, AC006987.6, AC018696.1, AC113404.1, AC241377.1, ADCY9, AKAP12, AKR7A2, ALDH1A1, ALDH3B2, ALDH9A1, APOC4, AREG, ARMC10, ASIC3, ATF7, ATP5MC3, ATP5MK, BCKDK, BCL9L, BLTP3A, BOP1, C19orf48P, C4B, CADM2,
CASP9, CATSPER1, CBS, CCDC3, CCL16, CCNL1, CDC5L, CDCA2, CEL, CETP, CH17-8C20.5, CKLF, CLDN9, COQ10B, CRADD, CRYAA, CRYAB, CSPG5, CTC1, CTSL, CXCL14, CXCL8, CXXC4, DACT3, DAD1,
DDX3Y, DEFA3, DKKL1, DLK1, DNAAF11, DOC2B, DPYS, E2F3P2, EEF1A2, EIF1AD, EIF1AY, EIF4A1, EIF4A2, EIF4EBP1, EMC6, EML2, ERRFI1, ESPNL, ETFRF1, FAT1, FBXO46, FCGR2A, FIZ1, FKBP2, GGT7,
GLA, GNL3, GPA33, GSTT1, GTF2IP1, H2AX, H2BC3, H2BC7, H3C11, H3C2, H4C13, H4C15, HDHD2, HES7, HNRNPUL2, HS3ST2, HSPE1-MOB4, HTR2A, IGDCC3, IGF2, IGFBP5, IL27RA, JAKMIP3, KATNIP, KBTBD12,
KDM6B, KRT19, KRT5, LCMT1, LGALS3, LINS1, LRP5, LSR, LY75-CD302, MAP1LC3A, MARS1, MBTPS2, MCRIP2, MET, MFAP2, MICA, MRPL18, MRPL28, MRPL42, MSLN, MT-ATP8, MT-ND3, MT-ND6, MT2A, MTATP8P1,
MTATP8P2, MTCO2P12, MTND4P12, MTND6P4, MTRNR2L13, MTRNR2L2, MTRNR2L6, MTRNR2L7, MYADM, NBR2, NDEL1, NDUFB4, NEMP1, NOMO3, NOP56, NQO1, NUTM2B, OAT, OLIG1, OR8S1, PAMR1, PCED1A, PERP, PLA2G10, PLLP,
POLR2I, POLR2J, PPP1R15A, PRAF2, PRMT2IP, PRMT7, PROSER1, PRR36, PRRT2, RAB29, RABGGTB, RELT, RHBDD2, RHOT1P3, RIMBP3C, RNY4P13, RP11-1217F2.9, RP11-142C4.5, RP11-313P13.4, RP11-350E12.5, RP11-475I24.7, RP11-566K19.9, RP11-613E4.5, RP11-777B9.5, RP3-399J4.1,
RPL17, RPL17-C18orf32, RPL21, RPL3, RPL4, RPS4Y1, RTL8C, S100A11, S100A12, SAMD13, SAMD14, SAMTOR, SCAMP1, SCAND3, SCCPDH, SEC24A, SEMA3B, SEMA6A, SERPINE2, SGSM2, SHE, SLC5A3, SLC75A1, SMAD1, SMAD5,
SNHG32, SPACA9, SPATA31E3P, SPCS1, SPP1, SREBF1, ST13P6, STAMBP, STC2, SYPL2, TAF1D, THEM5, TIMP3, TMCO1, TMEM107, TMEM14A, TMEM258, TMEM8B, TMSB4Y, TNNT1, TOMM5, TOP3A, TPST1, TRIM34, TRO,
TSPO, TXLNGY, TYMS, TYROBP, TZMP1, UNC5B, UQCRQ, UROD, UTY, WASH3P, XXBAC-BPG32J3.20, YIPF5, ZKSCAN3, ZMAT5, ZNF205, ZNF257, ZNF354B, ZNF438, ZNF575, ZNF582, ZNF598, ZNF616, ZNF638, ZNF843, ZSWIM7

Down-regulated or lower (250):
MIR9-1HG, SCN2B, ZMAT1, SERINC5, CICP19, GOLGA6L22, PTPRZ1, CSNK2A2, ARL6IP4, HEPACAM, RPS6KA6, SPIN1, GAL3ST4, IQCK, CCDC9, RUNDC3B, RAP2C, SLC12A3, RORA, RP11-483E23.2, PEX3, THBS4, RP1-130L23.1, MC2R, RP11-89K11.1,
FMOD, OAF, FOS, CA4, MEX3C, CYFIP2, FOXF2, UPF3AP3, NOL12, ECE2, FBXO42, HACL1, ARHGAP15, CC2D2B, TMEM176A, ADCY10P1, PYHIN1, ZNF747, MTCO1P1, OGFR, ZBTB5, ABCB5, MYOM2, ASGR1, KLHL3,
MUC22, RRN3, CXCL12, GNLY, ARL4C, PES1P2, RP11-47I22.4, AC000367.1, RP1-34B20.21, EVI2A, LONP2, CTD-2311M21.2, MACC1, INCENP, TG, P4HA2, ANKEF1, BMP5, ONECUT1, DAPK1, FEM1C, BCL2L2-PABPN1, PGBD2, ANKRD31, SHFL,
RPL9P8, ASCC3, SLC26A4, QTGAL, BMP4, CICP11, TRIM71, CDAN1, MATK, FSD1L, LY6L, PPAN, UTP18, ZNF365, NIPA1, ERGIC3, ARL10, AC019206.1, C1orf50, HOXB13, CLTCL1, NDUFA2, P2RX3, USP16, CTD-2207O23.3,
RP13-379L11.3, NID2, ZNF705G, BCAS4, ZNF302, LRRC14, CFAP47, SP4, RP11-597D13.7, CCDC39, C6orf47, FBXL2, LCA5, ZNF114, NRN1, SCN10A, AMER1, CDK11B, TRAF3, ANAPC7, PPP4R3A, ANKRD20A5P, FOXI2, CEP85, RILP,
HLA-V, CDK2AP2, NRG4, RPL23AP66, DAXX, RAD54L2, H3C12, HMGA2, SRRM4, SNTN, RP13-279N23.2, SAA2, APOO, SPATA31D5P, SNX29P1, DCX, SLC4A5, KIZ, NKPD1, SH3RF2, MSC, TENT4B, DUSP26, LURAP1L, SNX30,
MMS22L, HLA-F, MUC5AC, CFAP97, ZIC3, SYCP2L, BORCS5, TES, SEZ6, ZFP82, RIMKLB, LRRC69, AL513122.2, AC009299.5, LRP2, ITGA8, NOP14, PTPRCAP, LYRM9, APCDD1L, UBTF, TSPEAR, DLGAP3, HYDIN2, BMAL1,
PLG, RP11-24M17.5, ABCC13, CASQ2, GGNBP2, ZNF28, CSTF3, CTB-167G5.6, TSC22D2, AP3M2, FLRT2, POLA1, BGN, CYP4A22, KANSL1L, RP11-12A20.7, BRD3OS, FAM180B, CREB3, SHISAL2A, GPT2, BTN1A1, NUCLEOLIN, DISC1, TMEM65,
UNC5CL, U82671.8, CH17-264B6.4, UNC79, SIKE1, TENM1, CWC22, PSME2, ELP5, CTD-2554C21.2, SCRG1, CDHR2, ARHGEF33, DPAGT1, GOLGA2P11, TIMP2, RP11-403I13.4, NF2, TNRC18P2, ACACB, AC007326.1, GBA1, CD3D, GZMA, WDR77,
RIMBP3, KCNJ6, CNTRL, FBXO25, ERCC5, ARID4A, PPM1G, RAB12, TSPAN7, DRAM1, OVCH2, GPR173, CHLSN, CYP26B1, NAPEPLD, TANGO6, ATP6V0D2, NAV3, ZNF585B, NHERF2, RNF25, PLCE1, PEPD, INTS6L, SESN1

Gene list: Exosomes High-Grade Intraepithelial Neoplasia GSE153413 1
Study: GSE153413
